Organism: Homo sapiens
Source: DSigDB
Evidence: expression signature from Connectivity Map microarrays

Up in PC3 cells (1):
HIRA

Compound: isoniazid
